Organism: Homo sapiens
Source: Harmonizome dataset Tahoe Therapeutics Tahoe 100M Perturbation Atlas
Set type: drug perturbation
Association: gene-drug perturbation associations by differential expression of gene following drug perturbation
Measurement: gene expression by RNA-seq

Increased expression (100):
- KRT18 (keratin 18)
- SLC2A3 (solute carrier family 2 member 3)
- SLC2A1 (solute carrier family 2 member 1)
- EZR (ezrin)
- EEF2 (eukaryotic translation elongation factor 2)
- PLEC (plectin)
- MYH9 (myosin heavy chain 9)
- AKAP12 (A-kinase anchoring protein 12)
- SERPINE1 (serpin family E member 1)
- ESYT2 (extended synaptotagmin 2)
- FOS (Fos proto-oncogene, AP-1 transcription factor subunit)
- FTH1 (ferritin heavy chain 1)
- GNPDA1 (glucosamine-6-phosphate deaminase 1)
- EGR1 (early growth response 1)
- BHLHE40 (basic helix-loop-helix family member e40)
- NDRG1 (N-myc downstream regulated 1)
- ANXA2 (annexin A2)
- ARF4 (ARF GTPase 4)
- ERRFI1 (ERBB receptor feedback inhibitor 1)
- EMP1 (epithelial membrane protein 1)
- GOLGA4 (golgin A4)
- P4HA1 (prolyl 4-hydroxylase subunit alpha 1)
- PDGFA (platelet derived growth factor subunit A)
- ITGA6 (integrin subunit alpha 6)
- ITGB4 (integrin subunit beta 4)
- MSN (moesin)
- DDIT4 (DNA damage inducible transcript 4)
- GBE1 (1,4-alpha-glucan branching enzyme 1)
- UBA6 (ubiquitin like modifier activating enzyme 6)
- FLNA (filamin A)
- PPFIBP1 (PPFIB scaffold protein 1)
- PPP1R15A (protein phosphatase 1 regulatory subunit 15A)
- KMT2E (lysine methyltransferase 2E (inactive))
- TGM2 (transglutaminase 2)
- SEC31A (SEC31 homolog A, COPII component)
- DDIT3 (DNA damage inducible transcript 3)
- FOSB (FosB proto-oncogene, AP-1 transcription factor subunit)
- TBC1D8 (TBC1 domain family member 8)
- COPA (coat protein complex I subunit alpha)
- LMCD1 (LIM and cysteine rich domains 1)
- BNIP3L (BCL2 interacting protein 3 like)
- P4HB (prolyl 4-hydroxylase subunit beta)
- DNM2 (dynamin 2)
- NFAT5 (nuclear factor of activated T cells 5)
- MGAT5 (alpha-1,6-mannosylglycoprotein 6-beta-N-acetylglucosaminyltransferase)
- VEGFA (vascular endothelial growth factor A)
- FOSL1 (FOS like 1, AP-1 transcription factor subunit)
- SEPTIN9 (septin 9)
- KRT19 (keratin 19)
- FNIP1 (folliculin interacting protein 1)
- FHIP1A (FHF complex subunit HOOK interacting protein 1A)
- TNS4 (tensin 4)
- PHLDA1 (pleckstrin homology like domain family A member 1)
- CCNL1 (cyclin L1)
- LOC102724023 (glutamine amidotransferase class 1 domain containing 3B)
- TMEM41B (transmembrane protein 41B)
- SYNE3 (spectrin repeat containing nuclear envelope family member 3)
- RPS4X (ribosomal protein S4 X-linked)
- ARL5B (ARF like GTPase 5B)
- BAZ2A (bromodomain adjacent to zinc finger domain 2A)
- SPTY2D1 (SPT2 chromatin protein domain containing 1)
- SNX9 (sorting nexin 9)
- TMF1 (TATA element modulatory factor 1)
- SPTBN1 (spectrin beta, non-erythrocytic 1)
- OPTN (optineurin)
- ERO1A (endoplasmic reticulum oxidoreductase 1 alpha)
- ITPR3 (inositol 1,4,5-trisphosphate receptor type 3)
- GPRC5A (G protein-coupled receptor class C group 5 member A)
- KRT8 (keratin 8)
- RPL3 (ribosomal protein L3)
- NUP58 (nucleoporin 58)
- SLC5A3 (solute carrier family 5 member 3)
- PPL (periplakin)
- INSIG2 (insulin induced gene 2)
- PFKFB4 (6-phosphofructo-2-kinase/fructose-2,6-biphosphatase 4)
- SQSTM1 (sequestosome 1)
- GOLGA2 (golgin A2)
- DSPP (dentin sialophosphoprotein)
- IGFBP3 (insulin like growth factor binding protein 3)
- FYN (FYN proto-oncogene, Src family tyrosine kinase)
- ZFP36L1 (ZFP36 like 1 zinc finger CCCH-type)
- TPM4 (tropomyosin 4)
- RBPJ (recombination signal binding protein for immunoglobulin kappa J region)
- SUCO (SUN domain containing ossification factor)
- PRPF8 (pre-mRNA processing factor 8)
- ARCN1 (archain 1 coat protein complex I subunit delta)
- ARRDC3 (arrestin domain containing 3)
- EPHA2 (EPH receptor A2)
- POTEF (POTE ankyrin domain family member F)
- RNMT (RNA guanine-7 methyltransferase)
- YWHAZ (tyrosine 3-monooxygenase/tryptophan 5-monooxygenase activation protein zeta)
- BRD2 (bromodomain containing 2)
- ADM (adrenomedullin)
- TNIP1 (TNFAIP3 interacting protein 1)
- DNAJB1 (DnaJ heat shock protein family (Hsp40) member B1)
- RIOK3 (RIO kinase 3)
- KDM6B (lysine demethylase 6B)
- SFTPA2 (surfactant protein A2)
- FXR1 (FMR1 autosomal homolog 1)
- STC2 (stanniocalcin 2)

Decreased expression (100):
- NKD1 (NKD inhibitor of Wnt signaling pathway 1)
- SYT1 (synaptotagmin 1)
- RPS27A (ribosomal protein S27a)
- TMSB10 (thymosin beta 10)
- PDE4D (phosphodiesterase 4D)
- PTMA (prothymosin alpha)
- WWOX (WW domain containing oxidoreductase)
- IMMP2L (inner mitochondrial membrane peptidase subunit 2)
- HNRNPA2B1 (heterogeneous nuclear ribonucleoprotein A2/B1)
- RPS24 (ribosomal protein S24)
- GAPDH (glyceraldehyde-3-phosphate dehydrogenase)
- SNTB1 (syntrophin beta 1)
- RPL23 (ribosomal protein L23)
- ROBO1 (roundabout guidance receptor 1)
- UBC (ubiquitin C)
- AOPEP (aminopeptidase O (putative))
- DCBLD2 (discoidin, CUB and LCCL domain containing 2)
- ACTN4 (actinin alpha 4)
- RPL26 (ribosomal protein L26)
- NAP1L1 (nucleosome assembly protein 1 like 1)
- RPLP1 (ribosomal protein lateral stalk subunit P1)
- RPL36A (ribosomal protein L36a)
- MYCBP2 (MYC binding protein 2)
- ITPR2 (inositol 1,4,5-trisphosphate receptor type 2)
- ENO1 (enolase 1)
- RPS8 (ribosomal protein S8)
- HSP90AA1 (heat shock protein 90 alpha family class A member 1)
- RPL35A (ribosomal protein L35a)
- SMYD3 (SET and MYND domain containing 3)
- OXR1 (oxidation resistance 1)
- TNS3 (tensin 3)
- RUNX1 (RUNX family transcription factor 1)
- SMURF2 (SMAD specific E3 ubiquitin protein ligase 2)
- RAD51B (RAD51 paralog B)
- NPM1 (nucleophosmin 1)
- PHF14 (PHD finger protein 14)
- VIM (vimentin)
- TPT1 (tumor protein, translationally-controlled 1)
- SEMA3A (semaphorin 3A)
- CTNNB1 (catenin beta 1)
- PCLO (piccolo presynaptic cytomatrix protein)
- GPHN (gephyrin)
- DNAJC5 (DnaJ heat shock protein family (Hsp40) member C5)
- RPS3 (ribosomal protein S3)
- RPL5 (ribosomal protein L5)
- MAN1A1 (mannosidase alpha class 1A member 1)
- RBM39 (RNA binding motif protein 39)
- EHBP1 (EH domain binding protein 1)
- AHNAK (AHNAK nucleoprotein)
- RPLP2 (ribosomal protein lateral stalk subunit P2)
- DDX5 (DEAD-box helicase 5)
- RPS12 (ribosomal protein S12)
- ZMYND8 (zinc finger MYND-type containing 8)
- FAF1 (Fas associated factor 1)
- PROX1 (prospero homeobox 1)
- HMGB1 (high mobility group box 1)
- DST (dystonin)
- YWHAB (tyrosine 3-monooxygenase/tryptophan 5-monooxygenase activation protein beta)
- MYO1D (myosin ID)
- ARID1B (AT-rich interaction domain 1B)
- MTAP (methylthioadenosine phosphorylase)
- RPS19 (ribosomal protein S19)
- RERE (arginine-glutamic acid dipeptide repeats)
- UGGT2 (UDP-glucose glycoprotein glucosyltransferase 2)
- RABGAP1L (RAB GTPase activating protein 1 like)
- TCF12 (transcription factor 12)
- BCAS3 (BCAS3 microtubule associated cell migration factor)
- RPL37A (ribosomal protein L37a)
- BPTF (bromodomain PHD finger transcription factor)
- RPL38 (ribosomal protein L38)
- RPL9 (ribosomal protein L9)
- ZNRF3 (zinc and ring finger 3)
- PRKDC (protein kinase, DNA-activated, catalytic subunit)
- ACTG1 (actin gamma 1)
- SLC1A5 (solute carrier family 1 member 5)
- SPIDR (scaffold protein involved in DNA repair)
- MSI2 (musashi RNA binding protein 2)
- PCBP2 (poly(rC) binding protein 2)
- HDAC8 (histone deacetylase 8)
- EIF4G3 (eukaryotic translation initiation factor 4 gamma 3)
- RPL4 (ribosomal protein L4)
- RPS23 (ribosomal protein S23)
- NFATC3 (nuclear factor of activated T cells 3)
- TMEM163 (transmembrane protein 163)
- SOX4 (SRY-box transcription factor 4)
- CDK6 (cyclin dependent kinase 6)
- RPS21 (ribosomal protein S21)
- IPO7 (importin 7)
- CDH13 (cadherin 13)
- FOXP1 (forkhead box P1)
- TAS2R14 (taste 2 receptor member 14)
- AGAP1 (ArfGAP with GTPase domain, ankyrin repeat and PH domain 1)
- YAP1 (Yes1 associated transcriptional regulator)
- DNAH14 (dynein axonemal heavy chain 14)
- EXOC4 (exocyst complex component 4)
- DIAPH2 (diaphanous related formin 2)
- TGFBR2 (transforming growth factor beta receptor 2)
- TASP1 (taspase 1)
- STT3B (STT3 oligosaccharyltransferase complex catalytic subunit B)
- NAV2 (neuron navigator 2)

Gene list: Tirabrutinib (hydrochloride)_SW480
Tirabrutinib (hydrochloride) perturbation in SW480 cell line (Tahoe Therapeutics)
